Organism: Rattus norvegicus
Source: Enrichr library TG GATES 2020
Set type: genes differentially expressed in rat or human cells and tissues after a compound
Resource: https://toxico.nibiohn.go.jp/english/

Genes (235):
Abcb1a, Abcc3, Abcg2, Acad8, Dap, Acot2, Acsl5, Acsm2, Adgrv1, Adh4, Adh7, Adora2b, Agpat3, Akr1c3, Akr1c3l1, Akr7a3, Aldh1a1, Aldh1a7, Aldh1b1, Angptl3, Anxa1, Anxa7, Apln, App, Aqp7,
Asb13, Asb5, Asns, Atp5if1, Atxn1l, Bhlha15, C5h1orf50, Ca2, Ca3, Cacna1f, Cd276, Cd38, Cd83, Cdc73, Cgref1, Chchd6, Chd1l, Cidea, Cmya5, Cnpl, Crym, Csrp2, Ctps2, Cyp1a1, Cyp1a2,
Cyp2j4, Cyp3a9, Cyp4v3, Cyp8b1, Dact2, Ddost, Ddx21, Dnajb9, Dusp1, Dusp6, Edem2, Ednra, Egr1, Ehbp1, Eif4e3, Eif4ebp3, Emc9, Epcam, Ephx1, Ergic2, Esrrg, Fitm2, Fkbp11, Foxp2, Gaa,
Gabbr1, Gbgt1, Gcnt4, Gmds, Golim4, Golt1a, Gpatch4, Gpr137b, Grtp1, Gstk1, Gsta3, Gstp1, Hid1, Hip1, Hm13, Hmgn3, Hsd17b2, Hsdl2, Hspb1, Ica1, Idi1, Ifi44l, Il33, Ildr2, Inhbe,
Inmt, Irak1, Irf2bpl, Irs3, Irx1, Isyna1, Jun, Klf2, Klf6, Klhdc7a, Lcmt1, Lepr, Lgals2, Lgsn, LOC102546784, LOC102553917, LOC102554026, LOC501038, Lox, Lrp3, Lrtm2, Mab21l3, Manba, Mbp, Mgst2,
Mios, Mknk2, Mlec, Msl3l2, Mt2, Mtmr7, Mturn, Mup4l1, MUP8, Nek6, Neu2, Nfil3, Nipal2, Nox4, Npdc1, Nqo1, Nr0b2, Nucb2, Nup210, Obp3, Odr4, Olr59, Os9, P3h1, P4hb,
Pa2g4, Pank2, Papss2, Pcdh18, Pck2, Pcsk6, Pdp2, Pfkp, Phgdh, Phlda3, Pip4p2, Pla2g12a, Pla2g2d, Plaat1, Plcxd2, Pola1, Popdc2, PRSS43, Psat1, Psma7, Psph, Ptgr1, Pxdc1, Pxylp1, R3hdm2,
Rab30, Rab3d, Reep5, Ribc1, Rwdd3, S100g, Saraf, Scrn1, Sdc1, Sdf2l1, Sec11c, Sez6, Shf, Slc10a2, Slc13a3, Slc17a4, Slc1a2, Slc25a10, Slc25a12, Slc34a2, Slc38a10, Ca1, Slc44a4, Slco1a6, Smpdl3b,
Sos2, Ssr1, Ssr2, Ssr4, St8sia1, Stac3, Stau2, Stn1, Sult2a6, Tceal9, Thnsl1, Thnsl2, Timeless, Tmbim7, Tmed3, Tmem163, Tmem184c, Tmem79, Tor3a, Uggt1, Ugt2b1, Ugt2b34l1, Ugt2b7, Usp2, Vbp1,
Vldlr, Vnn1, Wfdc3, Wsb1, Xiap, Xpnpep2, Zdhhc2, Zfp367, Zfp385b, Zkscan1

Gene list: 7d CMA
